Organism: Mus musculus
Source: Enrichr library HDSigDB Mouse 2021
Set type: gene signatures collected for Huntington's disease research
Resource: https://www.hdinhd.org/

Genes (10):
Wt1, Sfmbt2, Tmem163, Gpr101, Actn2, Ddit4l, Slc45a3, Otud7b, Enpp1, Exph5

Set: Expression In 24 Mon YAC128 HD Mice GSE18551
Study: GSE18551
